# Skeletal Gaa Knock-Out Pompe GSE57980 1

Organism: Mus musculus
Source: Enrichr library RNAseq Automatic GEO Signatures Mouse
Set type: genes differentially expressed between conditions of a GEO RNA-seq study

Up-regulated or higher (250):
Eef1a1, Tuba1b, Tmem205, Kcnn4, Gadd45a, S100a13, Nes, Serpina3n, Olfm1, Ncs1, Tmem43, Rab13, Adamtsl5, Klc1, Hk1, Trim72, Srxn1, Abcg2, Runx1, Rnps1-ps, Cpd, Igfbp5, Sfxn3, Kbtbd12, Zfand2a,
Qng1, Trpv3, Hmga1b, Usp20, Prkn, Tram2, Tmem176b, Ldlrad3, Serpinb8, Obsl1, Micu1, Ephb1, Clip4, Septin5, Cd82, Timp1, Raph1, Eif5al3-ps, Paqr7, Klf5, Sgms2, Pam, Rhog, Ccdc69, Stom,
Card14, Smtnl1, Dusp4, Cmas, St6galnac4, Kif5c, Abhd2, Prune2, Sync, Niban2, Gm1833, Cd81, Tmem181b-ps, Osbpl3, Esd, Sspn, Tcf23, Kcnn3, Slc25a24, Tmem181a, Ddah1, Tnfrsf1a, Cd68, Mpp1, Mdfic,
Ctsb, Dusp2, Cdh13, Ahnak, Anxa1, Nol3, Cgref1, Cckbr, Gsta1, Nhsl3, Anxa11, Mustn1, Vwa5a, Ncam1, Gm13889, Ppp1r11, Sh2d4a, Arpp19, Cd151, Ltbp1, Rrad, Zfp641, Gpx1, Hjurp, Col5a3,
Mt3, Vat1, Gamt, Lingo1, Mgat4b, Lgals1, Pcbd1, Stat3, Ahnak2, Parp3, Katnal2, Uckl1, Rab40b, Ube2g2, Prex1, Plp2, Armh4, Wipf3, Chrnd, Ubash3b, Anxa4, Dysf, Fyb1, Cpe, Krt222,
Cst6, Cers6, Anxa2, Cacnb1, Kctd2, Wdfy1, Hcfc1r1, Slc49a3, Txn1, Lmo7, Pak1, Tmc6, Sbk1, Sbk2, Igdcc4, Perp, Zscan18, Mt4, Tac4, Ckap4, Atp1b4, Chrna1, Kpna2rt, Egln3, Fbxl22,
Stx11, Prkag2, Rnd2, Il20rb, Slc44a1, Tmbim1, Lgmn, Map1a, Gga2, Gbe1, Pacsin1, P2rx5, Capn2, Ablim2, Prelid3a, Klhl40, Tceal8, Cyb5r3, Qsox1, Hfe, Cpne2, Ttll1, Prss23, Hexa, Tspan5,
Lpin2, Cyp39a1, Mlip, Cbr1b, Slc43a2, Serpinb1a, Tmem50a, Uap1l1, Tubb6, Rnh1, Kcnk5, Cdk6, Tnip1, Dusp5, Mvp, Maged2, Capns1, Gm7889, Micu2, Ttc9, Sh3bp2, Nfkb2, Pgd, Cttn, Arfgap3,
Tmem9, Sox11, Kcnq5, Sack1g, Ift122, S100a1, Slc4a3, Stard10, Nagk, Tnfsf12, Spock2, E2f2, Adprhl1, Gm8420, Pgm5, Lrmda, Cd63, Colq, Plekho1, Sctr, Gstp2, Cacng1, Golga7b, Scml4, Tspo,
Map1lc3a, Dhrs7c, Atp6v0c-ps2, Gm12663, Nek5, Gprc5b, Serpinb6a, Actr1a, Irak2, Htatip2, Ptprd, Dynlt1b, Pcdh7, Sorcs1, Tal2, Rpl15-ps6, Ankrd10, Pik3c2b, Nras, Atp5if1, Myo5a, Ermard, Tnfrsf23, Anxa8, Arl6ip5

Down-regulated or lower (250):
1700001O22Rik, 2610005L07Rik, 4930523C07Rik, 6820431F20Rik, Aars1, Adhfe1, Adi1, Afg3l1, Aldh6a1, Alpk2, Amd1, Ank, Anxa3, Aqp4, Arfgef1, Arhgap5, Arid1b, Asb14, Atl2, Atp2b3, Auts2, BC023829, Bmpr1a, Borcs5, C2cd2,
C2cd4c, Ca2, Cab39, Cacng7, Calm1, Cbr2, Ccdc85c, Ccnd2, Ccne2, Ccnk, Cd24a, Cdh4, Cdk18, Cdnf, Cebpg, Celsr2, Cmss1, Cog6, Col22a1, Copa, Crhr2, Cul3, Dagla, Dbt, Dcaf5,
Dennd4b, Dglucy, Dlc1, Dnajc21, Dnase1, Dnm3, Dusp23, Dynll2, E130308A19Rik, Ebag9, Eif2s2, Eif3j1, Enho, Hlf, Epb41, Exoc7, Fbxl4, Fdft1, Fgd4, Fgfbp1, Filip1l, Fkbp9, Frat2, Gaa, Gars1,
Gdap1, Gdpd5, Gfer, Gfpt1, Gid4, Gm10032, Gm17131, Gm21092, Gnao1, Golm1, Gpcpd1, Gpd2, Gpr137c, Grk3, Gsk3b, H1f4, H2bc6, H3c14, H4c18, H4c9, Hif1an, Hikeshi, Hmga1, Hr, Hsd17b7,
Htra1, Iars1, Ibtk, Igfals, Ighm, Jak2, Jph1, Kcnb1, Kdm7a, Kitl, Klhl23, Kpna2, Kpna4, Lancl2, Laptm4b, Lgalsl, Lgr4, Lnx1, Lrrc20, Lrtm1, Luzp1, Lypd6, Lyrm7, Magix, Mapk6,
Mapk9, Mark1, Mars1, Mettl21e, Mgme1, Mia3, Mipep, Morn4, Msrb3, Mstn, Mtmr3, Mtrr, Mtss2, Mtus1, Narf, Ncoa4, Neto2, Nhsl1, Npr3, Nt5c1a, Ntmt2, Nudt18, Nup210, Ogdhl, Opn1mw,
Osbpl6, Paip2b, Pcca, Pccb, Pde4a, Pde7b, Pdpr, Pds5b, Pgcka1, Pggt1b, Phkb, Phlpp1, Pla2g7, Plaat3, Plcd4, Pogk, Polh, Ppat, Ppm1j, Ppp1r12b, Prkab2, Prkacb, Prkar2a, Prkca, Pstk,
Pttg1, Pyurf, Rab11fip3, Rab6b, Rap1gds1, Rgs5, Ric1, Rnaset2b, Rnf128, Rnf157, RP23-389K5.5, Rsad1, Rsph3a, Scn4a, Sec31b, Setd7, Sft2d1rt, Slc1a3, Slc25a26, Slc2a12, Slc40a1, Smim10l1, Smtnl2, Smurf2, Sncg,
Snrpn, Snx10, Sorl1, Srcin1, Srebf1, Stk26, Ston2, Strbp, Styx, Styx-ps, Suv39h2, Sycp1, Tab2, Tada2a, Tafa3, Tagap1, Tbkbp1, Tcea1-ps1, Me1, Tdrkh, Tenm3, Thnsl1, Tiam1, Tmem135, Tmem232,
Tmem64, Tnrc18, Tppp, Trap1, Ttll7, Tulp4, Tut4, Ulk1, Ush1c, Usp24, Usp38, Wnt4, Xpr1, Xylt1, Yars1, Zbed4, Zfp180, Zfp462, Zfp532, Zfp652, Zfp654, Zfp91, Zfp943, Zfp946, Zfp994

Study: GSE57980
